Organism: Homo sapiens
Source: Harmonizome dataset CMAP Signatures of Differentially Expressed Genes for Small Molecules
Set type: small molecule perturbation
Association: gene-small molecule associations by differential expression of gene following small molecule perturbation
Measurement: gene expression by microarray

Increased expression (98):
ACSBG1, ADRB3, AFF1, AKR1C2, ANKRD1, ARHGEF17, ATP2B3, BLVRA, CACNA1G, CADM3, CASP1, CCL2, CD1C, CD3D, CDK6, CDKAL1, CLCN6, CLEC4E, CLIC2, CRHR1, CRHR2, CRYGC, CSHL1, CTSE, CWH43,
CYP1A1, DGCR6L, DRC3, DUSP10, EDNRA, EFHC2, ELN, EMID1, ERG28, FABP3, FAM107A, FBLN1, FBXO21, FCGR2B, FLI1, GABRA5, GALNT14, GZMK, H3C11, HEXA, HOXD9, HS6ST1, HSPB6, IDS, IFNA8,
IGHD, IL1R1, ING2, ITPR2, JPH3, KCNJ5, KIF13A, KIR2DL5A, KLK7, LOC202181, LY9, MAGEB2, MCF2L, MED25, MEP1B, MGAT3, MMP11, MUC5B, NEK9, NF1, NPR1, OAZ3, PACRG, PLA2G6, PLCH1,
PLEKHF1, PPIL2, PRELP, RASAL2, RBMS2, SCGB1A1, SCGB1D1, SCN1B, SGCD, SLA, SLC7A8, SMC1A, SMR3A, SPI1, SPRED2, SRPX2, TAAR3P, TEX13A, THRA, TRIM22, TRMT1, TTLL3, ZC3H7B

Decreased expression (98):
TIMM50 MPP3 RPH3AL MTG1 RTL10 LOC100127972 GINS4 GUSBP3 SEC61A2 TMEM268 MYBL2 MED18 TOR4A SKI ARHGDIB CNNM4 KDM4D LRRC8E SNORA21 INF2 RPRM ZNF692 CPSF7 PTK7 EPHX2
THOP1 EEF2KMT POLE IL7R LIN7B GRAMD1C MANBA RECQL4 TOM1 TFAP4 THBS3 RAB3IL1 SLC35H1 GTF2H2B PAK3 VPS39 CUZD1 HLX NFIX SEMA3A CNN2 CLDN1 EMSY PPRC1 SLC20A2
BCL9 GPRASP3 WDR4 IFT54 ATP10D GATB CLDN4 MFSD6 ERCC4 ZFP30 ME3 TMEM132A ADCY6 NFKBIL1 RAC3 PORCN MYLIP CYP2R1 GRWD1 KIRREL1 ARRB2 YOD1 DEAF1 ST3GAL5 ARAP3
SMPDL3B SPAG7 SPATA2L IPO8 TBC1D17 GATC AXIN1 CPLANE1 FUT1 MAP4K2 POLL ZSCAN31 POLA1 MFSD12 TXLNG SMG1 NINL MDM4 LMCD1 PLAAT4 TAB1 KIAA0753 PRR3

Gene list: omeprazole-6606
